Gene list: MCF7 M344 10NM 24H
Species: Homo sapiens
Database: Enrichr library Sciplex Drug Perturbation Signatures 2025
Set type: genes differentially expressed after treatment with a drug or compound
Resource: https://jaspar.elixir.no/

Up-regulated or higher (499):
CRIM1, YEATS2, SAMD8, UBR4, DSTN, SVIL, GSTM3, ZP3, ARSD, MYO1B, ATP8A2, PTMS, RPL7L1, PPA1, CCDC170, SNRPB, CALCR, SGCG, HERC6, SHTN1, PPIL4, BAZ2B, RPS28, NAA10, MELK,
CMSS1, PLD3, PTRH1, SPTSSB, CHAF1A, WEE1, RNF213, TXNIP, CPA6, SCARB1, RHOT1, CNOT6, KDM4B, TIMM23, STAT1, SHANK2, FHIP1A, GNS, APPBP2, RSL1D1, MYL12A, MAP2K5, JAK2, NAAA, SOS2,
PRXL2A, NR4A3, MRTFB, NUFIP2, DCBLD2, TPD52, RABGAP1, ATG7, LRCH1, OAS1, RREB1, LRRC75A, UGDH, BCAS4, NIPAL3, ZDHHC20, NSMCE2, SEMA3B, LLGL2, SHISA9, PTP4A1, TCAF1, RFC2, HELZ, SLC7A1,
STRBP, UTRN, SPINT1, RPS27, SNX14, STK4, DEK, IMPDH1, EPS15, REL, MAP3K2, RHPN2, SLIRP, TTC1, FNBP1L, OSBPL9, POGZ, DLGAP4, MYH9, MB21D2, MAML3, FOXK1, IGF2R, SGMS1, ST8SIA6,
GRSF1, POU2F1, PARP14, ANK3, PTPN2, XIAP, FOXO3, SUMO2, ACSS3, SFMBT2, RBM47, STAT3, DZIP3, RPS11, MSI2, FGD4, RSU1, HIF1A, CAV1, STX12, DNAJC13, DLC1, DHX8, XBP1, MBOAT1,
PSMD4, POTEF, CMBL, SAMD12, JARID2, CCDC6, TBK1, DYNC2I2, KLHL8, MLPH, CLIC4, ZFYVE16, TBCE, ICA1, ID2, PAN3, WDFY3, SYNE2, SEMA4B, CD47, IRF2BPL, MAPK8IP3, RNF111, RAB10, HIVEP3,
IGF1R, CDK7, NPC1, GINM1, AREG, NCEH1, LARP1, XRN2, UBE2I, H1-10, LGALS3BP, LGALS3, GREB1, YWHAZ, MTMR3, SERINC5, HEXA, IQGAP1, MRPS16, KPNA3, RPS17, ERRFI1, IRS1, CTR9, LPP,
ASXL2, ERBIN, TDP1, EEIG2, NR4A1, SP100, PRMT3, DENR, SNX29, PARP4, PTK2, IFI27, CATSPER2, MAPK10, ADGRG6, PLXNB2, KIF1B, MCC, RPL3, HSPD1, MLLT3, GPR137, TDRD3, APLP2, RERE,
PPP2R3C, ARHGAP24, MTMR1, MBNL1, TTC28, IKZF2, SERPINA2, PRRC2C, SERPINA3, NCOA1, SPOPL, HPCAL1, BMPR1A, HLA-A, NRIP1, RIGI, EXD3, AOPEP, CBFA2T2, CRYBG1, GIPC1, GLRA3, SLC25A43, TIAM1, B4GALT1,
ARSG, GLO1, DIP2B, SEMA3C, XRRA1, ZNF438, SBF2, FGF12, FANCC, PIGU, XPO4, AP5S1, LMNB1, NCKAP5, ATP6V0D1, ARF4, DUSP5, CPEB3, DDI2, CHD4, HNRNPD, ZMYM5, SIL1, SINHCAF, PAPSS2,
ACTN4, NOS1AP, GPBP1L1, RNF43, TMEM135, HTR1E, RABGAP1L, VMP1, ARB2A, HEXB, SLC16A6, S100A10, PAWR, PPM1D, KYNU, INTS2, CUTA, ZDHHC7, SDCCAG8, JUP, MGMT, FLNA, SCFD2, BRWD1, ISG15,
PHACTR2, PATJ, BASP1, TBL1XR1, GNA14, EPB41L1, THOC7, DCDC2, ENPEP, DHDDS, NEDD9, DNM1, PGR, MTREX, TRIM37, AK1, MATCAP2, MTUS1, IDI1, TUBB, ULK1, PARP9, TACC1, SIPA1L2, IST1,
TNFRSF11B, MLXIP, DSCAM, HNMT, JAK1, SREBF2, IREB2, MACC1, MKNK1, GPRC5A, MYADM, UBL3, TSPAN31, QRICH1, DSPP, NR2F2, ERGIC1, TFF1, IVD, TNKS, ADCY1, CCT8, SPG21, SLC19A2, NAV1,
MUC16, SYT1, VPS45, ZMYM4, HSH2D, TANC2, CBR4, FNBP4, HSPB1, PHC3, SLC26A2, PCF11, SMARCD2, BICRAL, HLA-E, COG7, FOXP1, CALM2, ZNF516, ITGB5, GATAD1, NAV2, METTL6, GNAI2, SIDT1,
MAGI3, PPP2R2C, TGFB2, YME1L1, AP3M1, H2BC8, DENND1A, SMYD2, MAP4K5, DDX60, LYPD6, ERBB3, EGR1, RBMS2, ZNF394, BCAS3, KANSL1, DENND4A, PEAK1, AKAP9, MYSM1, SLC6A14, CCSER1, ABHD17B, GAN,
CEP89, ZMYND8, DENND4C, TTC3, MYL6, PPP1CB, UBTF, TSPAN12, PMP22, HSDL2, PARD3, ARMH3, ATAD3B, USP9X, GRAMD1A, KDM5B, ZKSCAN1, ABHD11, XYLT1, KRT80, SMIM14, FBXO16, SLCO3A1, ADGRV1, RMND1,
DAAM1, RPS23, NUMA1, RHEB, NPM1, FBXO42, ADAR, PIP5K1A, PRPF8, HMCN1, N4BP2L2, TCF20, OAS3, INPP4B, TBCK, AFG1L, MRPL37, TMBIM6, UBR1, CSNK1A1, CASZ1, EIF2AK2, IFITM3, PARD3B, VIRMA,
ELOVL2, EDN1, SLC25A25, SLC30A6, LGR4, MIDEAS, YWHAE, TUSC3, RTN4, ARHGEF3, IGFBP5, SND1, LITAF, FMN1, ATP2B1, PREPL, TTC8, ATG10, ATRNL1, PBX1, TESK2, IGSF1, CTSB, TRERF1, SASH1,
STX16, ANXA2, BCAS1, EGR3, TPM4, PSMB2, DCAF4, COMMD1, NAALADL2, ZNF721, LOC102724023, NAP1L4, SLC25A5, MARK3, GGCT, WDPCP, KIF16B, SLC9A8, PARD6B, ABCA12, MAPT, KPNA4, ANKRD26, GABPB2, GNGT1,
CD55, DOT1L, H3-3B, RILPL1, MICU1, RPS12, HERC1, RHOBTB3, TMPRSS4, ZNF236, PKIB, CLIP1, ITGB1, R3HDM2, REV3L, USP8, STC2, HAGH, TPM1, ARID5B, SUCO, NPTN, BRAF, IFI6

Down-regulated or lower (500):
ABCB9, ABTB2, ACACA, ACTG1, ADAM17, ADAMTS19, ADCY9, ADNP, AFF1, AFF4, AGAP1, AGO2, AGPAT2, AHCTF1, AHNAK, AKAP11, AKAP13, ALCAM, ANKRD11, ANKRD50, ANO6, AP2S1, APBB2, APRT, AQR,
ARHGAP26, ARHGAP32, ARHGEF12, ARID4A, ARID4B, ARIH1, ARPP19, ASTN2, ATAD2, ATP1A4, ATP6AP1, ATP9A, ATXN2, AUTS2, AVL9, BAZ1A, BCR, BICDL1, BIRC6, BLTP2, BMP7, BMPR2, BPTF, BRAT1, BRD4,
BRIP1, BRMS1L, BSG, BZW2, CACNA1D, CADPS2, CALR, CAMK1D, CAMK2G, CAMKMT, CANX, CAPNS1, CASP8AP2, CBFA2T3, CBX1, CCAR1, CCDC137, CCND1, CCT2, CD151, CDC42BPA, CDC42BPB, CDK13, CDK17, CELSR1,
CENPB, CENPP, CHD1L, CHD9, CHLSN, CHURC1, CKAP4, CKAP5, CLDN3, CLINT1, CLPTM1, CLTA, CMIP, COPE, CORO1B, COX8A, CREBBP, CST3, CSTF3, CTBP2, CTCF, CTNNA1, CTNND2, CUL5, CUX1,
CYB561, CYBA, CYRIB, DDOST, DEGS2, DERL1, DGKH, DIAPH1, DIDO1, DLG5, DMXL1, DNAJC1, DNAJC22, DNMT3A, DOCK1, DPY19L4, DPYD, EAPP, EEF2, EFL1, EFNA5, EHMT1, EIF3A, EIF4B, EIF4G3,
EIF5, ELAPOR1, ELOF1, ELP2, ENAH, ENSA, EP400, EPHA4, EPHA6, EPRS1, ERBB4, EVL, EXOC6B, FAM177A1, FAM222B, FAT1, FBP1, FBXL17, FBXL20, FBXW8, FGF13, FKBP2, FLNB, FLOT1, FNBP1,
FNDC3B, FREM2, FUT8, FXR1, GAPDH, GAPVD1, GATAD2A, GID8, GIGYF2, GLE1, GNAS, GOLGB1, GPATCH8, GPHN, GPR137C, GRB2, GRHL2, GSE1, GTF2IRD1, GTF3C1, GTF3C2, HBS1L, HDGF, HDLBP, HERC2,
HLTF, HNRNPAB, HNRNPC, HNRNPUL1, HS3ST3A1, HS6ST3, HSP90AA1, HSP90AB1, HSPA4, HSPA9, ILF3, IMMT, INSIG1, IQCB1, ITGB6, JADE2, KANK2, KAT6B, KCNK6, KDM2B, KDM3B, KDM6A, KIAA1958, KIDINS220, KIF21A,
KITLG, KMT2A, KPNB1, KRT18, KRT19, KRT8, LARGE1, LCOR, LDLRAD3, LOC112694756, LRMDA, LRP1B, LY6E, MAP2K4, MAP3K5, MAP4K4, MAVS, MBD5, MBOAT7, MBTD1, MCM4, MCMBP, MCU, MDGA2, MDM2,
MDN1, MED12L, MED13, MED13L, MEF2A, MEIS2, MGAT5, MIA2, MKI67, MLH3, MTDH, MUSK, MYCBP2, MYO1E, MYO5A, NAA15, NAA25, NACC1, NAP1L1, NBPF15, NCAM2, NCOA2, NCOA3, NCOA6, NCOR1,
NDUFAF6, NEMF, NFAT5, NFATC2, NHP2, NHSL1, NOP58, NOVA1, NPAS3, NRCAM, NRG3, NRP1, NT5C2, NUCB1, NUCKS1, NVL, OGDH, ORAI2, ORC5, OS9, OSBPL10, P4HB, PA2G4, PACS1, PAPOLA,
PARP6, PCCA, PCCB, PCDH7, PCNT, PDE6D, PDIA3, PDS5A, PDS5B, PDZRN3, PER2, PERP, PHAX, PHLPP2, PI4KB, PICALM, PIEZO1, PIGL, PITPNA, PITPNC1, PKM, PKN2, PLCB1, PLK2, PLOD3,
PLXDC2, PLXNA4, PMEPA1, PNN, POLR2A, PPDPF, PPM1E, PPM1G, PPM1L, PPP1CA, PPP2R5C, PPP2R5E, PPP3CA, PPP6R2, PRDM2, PRELID1, PRKAG2, PRKAR1A, PRKCA, PRKD1, PRKD2, PRPF3, PRPF40A, PRPF6, PRR11,
PRR12, PSEN1, PSMC5, PSMD8, PTBP1, PTBP2, PTDSS1, PTPN11, PTPRF, PTPRG, PTPRK, PTTG1IP, PUS7, RAB1A, RAB31, RAB8A, RACK1, RAD21, RAD51B, RAD9A, RAI1, RASAL2, RASSF8, RBM39, RC3H2,
RCL1, RCOR1, RDX, RFWD3, RGS6, RNASE1, RNPS1, RPL30, RPL32, RPL34, RPL35, RPL37A, RPL4, RPL6, RPL7A, RPLP1, RPRD2, RPS14, RPS16, RPS2, RPS24, RPS29, RPS3, RPS4X, RPS9,
RRP12, RRP36, RTCB, RUFY2, SAMD4A, SAP30BP, SAPCD2, SARS2, SCAF11, SCAF8, SCD, SCLT1, SCUBE2, SCYL1, SENP5, SENP7, SEPTIN9, SETD2, SETD5, SF3B1, SF3B2, SFMBT1, SHARPIN, SIPA1L1, SLC12A2,
SLC12A9, SLC1A5, SLC25A29, SLC39A6, SLC4A7, SLC75A1, SLC7A2, SLTM, SMAD3, SMAD5, SMARCA4, SMARCC2, SMC3, SMCHD1, SMG6, SMIM44, SMURF1, SNX27, SPATA13, SPECC1, SRPK2, ST3GAL1, STARD10, STIP1, STK24,
STOX2, STRN3, STX5, STYXL1, SUB1, SULF2, SUN1, SUPT6H, SUSD4, SYTL2, TAF3, TAPBP, TBC1D9B, TBL1X, TCF12, TCF25, TCF7L2, TEX2, THSD4, TM7SF2, TM7SF3, TMEM120B, TMEM164, TMOD3, TMSB10,
TNFRSF21, TNPO2, TOB1, TOM1L1, TOP1, TP53, TPI1, TRAPPC9, TRIO, TRIP12, TRIR, TRMT112, TRPM7, TRPS1, TSC22D1, TUBGCP2, UACA, UBC, UBE2G2, UBE2K, UBE3A, UBE3C, UBR3, USP32, USP34,
USP6NL, UVRAG, VCP, VDAC2, VGLL4, VPS35, VPS53, VPS72, WDR4, WWOX, XPO5, XPR1, XRCC5, YIPF5, ZFAND3, ZFHX3, ZIC1, ZNF124, ZNF512B, ZNF638, ZNF652, ZNF718, ZNF791, ZNRF3, ZYG11A
